Organism: Homo sapiens
Source: CM4AI KOLF21J CRISPRi Gene Perturbation Atlas, Harmonizome

Up-regulated genes (215):
ABCA8, ACP7, ADAM29, ADAT3, ADRA1A, ADTRP, AMFR, AMN, AP1B1, APMAP, APOBEC3G, AQP1, B4GALT1, BCOR, BIRC3, BRMS1, BSX, BTC, BTN3A3, C1QTNF1, C20orf204, C7orf57, C8orf48, CARD18, CCDC138,
CCDC7, CCDC87, CCL27, CD247, CD34, CDCP2, CDH22, CDRT15L2, CEACAM8, CEMP1, CFAP99, CFB, CIMAP1A, CLASP1, CLDN1, CLIC5, CMPK2, CMTM5, COCH, COL19A1, COL1A2, CORO2B, CPLX4, CREB3L3, DAPL1,
DDI2, DDX4, DECR1, DEPP1, DHRS9, DNAAF1, DOCK8, DUSP29, DUSP6, DYDC1, DYNLT4, DYRK2, DZIP1L, EBF4, ENTPD3, EPCIP, ERVFRD-1, ESM1, EXOC3L4, EZHIP, F8, FAM163A, FAM209A, FAM90A26, FGF9,
FGFR4, FGL2, FHOD3, FNDC8, GH2, GP1BB, GRIK2, GSDMC, GSTM5, GTF3C5, GYPB, IFITM5, IMPG1, ISL2, ITGB7, ITPKC, IZUMO3, KCNA7, KCNJ6, KCNK4, KCTD4, KMO, KRT39, KRTAP13-4, KRTAP5-7,
LACTB2, LMOD2, LRRC43, LRRK2, LY6S, MAP1A, MAP2K4, MASP2, MED25, MINAR2, MLN, MOB3C, MS4A4E, MUC13, MUC6, MUCL3, NDST4, NHERF4, NHLRC1, NLRC3, NMNAT3, NRAP, NT5DC4, NUTM2E, NXPH3,
ODAPH, OR1R1, OR4P4, OR52A5, OR52E4, OR52N2, OR52N5, PARD6A, PASD1, PDE7B, PDXP, PGBDF, PGLYRP2, PGR, PITX2, PIWIL3, PLB1, PLCZ1, PNLIPRP1, PPM1B, PRODH, PRR29, PTH1R, QRFP, RAB36,
RABGGTA, RGL4, RGS8, RHCG, RLN1, RNF148, RSPH4A, RSPO3, RUFY4, SCGN, SCIN, SERPINA11, SERPINB11, SF1, SFTA2, SIPA1, SKAP1, SLC13A4, SLC25A34, SLC25A41, SLC25A52, SLC2A7, SLC36A3, SLC6A7, SLC7A9,
SLFN14, SNPH, SP7, SPAM1, SPECC1L, SPRTN, SS18L1, STK31, STOML3, SUN3, TBXT, TCAF2, TES, TEX11, TGFBR1, TGM5, THRSP, TMEM121, TMEM132D, TMEM212, TMEM229A, TMEM253, TMPRSS12, TMPRSS13, TNS2,
TRA2B, TRIM74, TSGA13, TSPAN32, TTC21B, TTF2, TYR, UBAC2, UTP20, XPNPEP2, ZACN, ZFYVE27, ZNF324B, ZNF335, ZNF524

Silenced gene: KCTD9
